# cromoglicic acid

Organism: Homo sapiens
Source: DSigDB
Evidence: expression signature from Connectivity Map microarrays

Up in MCF7 cells (4):
ZNF652, GINS4, MED18, GNL3L
